Pgr KO mouse GSE39920 sample 3078
Mus musculus, Enrichr library Gene Perturbations from GEO

Study: GSE39920
Set type: genes differentially expressed after knockdown, knockout, mutation or overexpression of the named gene
Resource: http://www.ncbi.nlm.nih.gov/geo/

Up-regulated or higher (284):
Abcc3, Acaa2, Adck1, Adh1, Adipoq, Adipor2, Ahnak, Alad, Aldh1a1, Anp32b, Anpep, App, Arl4c, Arl5a, Arl6ip1, Arpc4, Atox1, Atp5f1e, B3galt2, B4galt3, Basp1, Bax, Bcap31, Bcat1, Btf3l4,
Bud31, C3, Ca3, Ccnd1, Cdca7, Cdh16, Cdk4, Cfd, Cfhr4, Cfl1, Cln6, Col18a1, Col6a2, Cox7b, Csad, Ctdsp2, Ctnnd2, Cxcl14, Cyp2e1, D030029J20Rik, Ddx39b, Dio2, Dlx6, Dnpep, Dxo,
Dynll1, Ech1, Eef1d, Eef2, Efnb2, Lbp, Eif3b, Elob, Elovl1, Emp1, Nbl1, Epn1, Ergic1, Erh, Exosc4, F11r, Fam171a1, Fbl, Fbln1, Fkbp4, Fzd1, G3bp1, Gaa, Gar1, Gas5,
Gas6, Ggnbp1, Gja1, Gjb2, Gm11353, Gm2a, Gm6570, Gnai2, Gnb1, Gpr50, Gzmd, H2-D1, H2ac6, H2af-ps2, H2az1, Hadh, Hp, Hsp90b1, Hspa5, Hspa8, Hsph1, Htra1, Id1, Ier2, Ifi27,
Ifitm3, Igfbp4, Igfbp6, Igh-VJ558, Ighm, Ighv1-74, Igk-V28, Igkc, Igkv12-46, Igkv16-104, Igkv4-55, Igkv4-58, Igkv4-68, Igkv4-72, Igkv6-15, Igkv6-23, Itm2c, Jchain, Josd2, Kdelr1, Kitl, Klf4, Klhl21, Krt36, Laptm4a,
Ldha, LOC100046359, LOC100048884, LOC100505009, LOC382693, LOC634594, Lsp1, Ltbr, Ly6c1, Ly6e, Maged1, Manf, Mat2b, Matn2, Mbd3, Mcm5, Med27, Mgp, Mmp14, Mrpl24, Msx2, Mag, Mtfr1l, Mup5, Mup7,
Mxd4, Myl12b, Myo1c, Mypop, Ndufs6, Nfe2l1, Nfs1, Nherf1, Nhp2, Nipsnap2, Nop10, Nrep, Nrp1, Nsa2, Id3, Pabpc1, Paip2, Pak4, Pcna, Pfn1, Phxr4, Pla2g12a, Plac8, Plat, Plin2,
Pltp, Pnrc1, Pnrc2, Pold3, Ppp1r18, Ppp2r2b, Ppp2r5a, Prnp, Prom1, Psd, Ptges3, Ptp4a1, Ptpn13, Pwp1, Pygo2, Rack1, Ran, Ranbp9, Rarres2, Rbbp4, Retn, Rhob, Rnf10, Rpl13, Rpl18,
Rpl21, Rpl22l1, Rpl23a, Rpl27a, Rpl28, Rpl34, Rpl36, Rpl5, Rpl8, Rps10, Rps11, Rps17, Rps18-ps6, Rps19, Rps27rt, Rps5, Rps6, Rps7, Rpsa-ps10, Rrbp1, Rsrp1, Rtl6, S100a11, Scd2, Scgb1b2,
Sdhd, Septin7, Serpine2, Serping1, Sf3a2, Ski, Slc12a2, Slc25a17, Mup1, Smad4, Smndc1, Snrpb, Snu13, Snx3, Sp1, Sptssa, Srgn, Srrt, Srsf2, Ssrp1, Stmn1, Syngr2, Tagln2, Tbxa2r, Tcf7,
Thbs1, Thy1, Timp3, Tkt, Tmed10, Tmod3, Tmsb10, Tnpo3, Top1, Tpi1, Tpt1, Trim28, Ttc3, Tuba1a, Tuba1b, Tuba1c, Tuba3b, Twist2, Txn1, Txndc5, Tyms-ps, U2af2, Ubb, Ubc, Ube2s,
Ubtf, Vamp5, Wdr1, Wnk1, Xist, Yap1, Ywhaq, Zbtb20, Zfp36l1

Down-regulated or lower (316):
S100g, Cap1, Pptc7, Aqp2, Sparc, Gabarap, Plac9, Cyb5r3, Dnaaf10, Krtap5-1, Rasd1, Igf2r, Gnb4, Plk3, Ptp4a2, Plp2, Rnasek, Slc25a4, Atf5, Ptger4, Wdr77, Ltf, 2610005L07Rik, Sstr4, Serinc3,
Hpd, Aqp1, Actn1, Sult1d1, Gm15772, Rnf38, Tgfbi, Csde1, Sypl1, Hopx, Rps3a1, Cant1, Ndufb5, Cited2, Tnfrsf4, Cltc, Gm20362, Atraid, Mknk1, Myh11, Atp6v1d, Park7, Lep, Hbb-b2, Kcnj8,
Des, Col9a2, Npm1, Ezh1, Sesn1, Rgs2, Pla2g10, Ppl, Atp5f1c, Col1a2, Asns, Isoc1, Pcolce, Actn4, Tmem165, Glrb, Tm9sf1, Tpm1, AU021092, Creb3l1, Zfand5, Sumo3, Acta2, Ptk2b, Rpl7,
Jak2, Cldn3, Tsnax, Fxyd3, Sox17, H3c14, Gstm3, Sun2, Acot7, Igfbp3, Cd99, Eif3c, Itgb4, Cebpd, Lrp2, Zbtb16, Selenof, Rnf167, Krt19, Aldh7a1, Tfcp2l1, Ciita, Cfhr1, Actr3, Itpk1,
Hbb-b1, Hnrnpdl, Ddit4, Clic4, Eif1, Gsn, Col6a3, Alas1, Wbp1l, Arpc3, Ctsd, Txnip, Gstm2, Rbm38, Ccn2, Scd1, Ccdc80, Rpl7a, Cd24a, S100a6, Comt, Mt3, Igkv8-30, Prkar1a, Fnta,
Kctd12, Cldn4, Xpnpep1, Nars1, Tuba8, Arhgdia, Ca2, Galm, Nrip1, Rbbp7, Rpl6, Fkbp5, Phkg2, Mt1, Tnfrsf21, Gm10845, Rps24, Sec16a, Snx2, Nr1d2, Itih5, Sprr2g, Pdzk1ip1, Lgals1, Sat1,
Rps2, Gata2, Hk1, Col1a1, Angptl2, Id2, Pcbp2, Igkv1-117, Tagln, Sncg, Gsto1, Pgrmc1, Sfrp2, Med24, Gstm1, Ndufb11, Cdo1, Col6a1, Msx1, Irf9, Pagr1a, Atp1a1, Pcgf2, Lta4h, Grb2,
Nckap1, Dazap2, Egln1, Atp6v1a, Rbm3, Vps28, Stx12, Cirbp, Mt2, Hspa1b, Cd14, Rps27a, Marchf6, Smpdl3a, H2-Eb1, Hmgn2-ps1, Pnpla2, Foxo3, Sparcl1, MARC2, Irf6, Ivns1abp, Chchd10, Hnrnpl, Zfand6,
Pde7a, BC094435, Tgif2, Egln2, Hdc, Laptm4b, Gdpd3, Zfp960, Arpc5, Sec23b, Lum, Plgrkt, Mpp1, Rbp4, Nudt19, Ckb, Cfh, Sprr2f, Ralbp1, H3f3a, Caprin2, Nab1, Ccnd3, Npnt, Csprs,
F3, Cnn3, Cdc42se2, Sun1, Slc39a4, Ap2b1, Itgb1, Eif4a2, Hspa1a, H3f3b, Ptgis, Myd88, LOC67527, Pdcd5, Rplp0, Trim11, Calb1, Cog6, Llgl2, Pcbp1, Cd9, Per1, Itm2b, Ddah2, Rpl3,
Acta1, Nup188, Cndp2, Klf10, Hnrnpll, Rsph3b, Mdp1, Ralgps2, Col15a1, Igf1r, Arl2bp, Tcf4, Surf1, B4galt1, Rgs3, Wbp2, B2m, Actg1, Pcp4, Rras, Cd74, Clca1, Actg2, Prmt2ip, Rragc,
Fkbp1a, Adrm1, Ramp1, Myadm, Inpp5a, Ptma, Gnb2, Kcnk1, Cmbl, Pex11a, Ogn, Hif1a, Ybx1, Reck, Mylk, Cript, Osbpl5, Rpl37a, Fasn, Ltbp4, 9530068E07Rik, Rpl41, Col4a2, Hnrnpd, Lrrfip2,
Rps26, Dhx40, Cd81, Wfdc2, Erdr1x, Tsku, Bgn, Slc25a48, Ighv3-6, H1f2, Lmo4, Npl, C78339, Tubb4a, Shisa5, Gstt2
